Set: Ropivacaine (hydrochloride monohydrate)_AsPC-1
Species: Homo sapiens
Database: Harmonizome dataset Tahoe Therapeutics Tahoe 100M Perturbation Atlas
Description: Ropivacaine (hydrochloride monohydrate) perturbation in AsPC-1 cell line (Tahoe Therapeutics)
Set type: drug perturbation
Association: gene-drug perturbation associations by differential expression of gene following drug perturbation
Measurement: gene expression by RNA-seq

Increased expression (100):
UBC FLNB PMM2 CALU THSD4 ABTB3 DOCK5 MCL1 ASAP2 TPM3 BNIP3L ABL2 SGMS2 ZSWIM6 FMNL2 EXT1 EFNA5 EMP1 RABGEF1 ACTN4 ZFC3H1 ASAP1 HSP90AB1 SEC31A RPS27A
TXNRD1 SFPQ OGA TMEM263 FLNA UAP1 ETS1 FBXW7 SPDYA GBE1 MBOAT2 MMP1 CAMK1D BMP6 SAMD4A XPO6 GRB10 VMP1 ARFGEF2 IQGAP1 RASA3 AHNAK HDLBP RBM25 HSPA8
SMARCA5 APLP2 UMAD1 ARB2A ATP2B1 PDLIM5 TBC1D15 CTNNB1 SET SOD2 BCAR3 EIF3B THBD MARCHF6 SAFB2 TTC3 KLF5 PIP4K2A MBNL1 CERS2 KHDC4 SEC16A APP ASCC3 XRCC5
HUWE1 PPARD MYSM1 HSPA9 IRS2 SETX CAPRIN2 SMAD3 CDK13 NSUN2 YTHDC1 MAP4K4 NOP58 ENTPD7 SRSF5 TM9SF3 RAPH1 PPP1R15A MMAB GABRE ITGB1 PDIA4 HAPSTR1 TNKS AMOTL2

Decreased expression (100):
- BAIAP2L1 (BAR/IMD domain containing adaptor protein 2 like 1)
- GAPDH (glyceraldehyde-3-phosphate dehydrogenase)
- PTMA (prothymosin alpha)
- AKAP12 (A-kinase anchoring protein 12)
- FTH1 (ferritin heavy chain 1)
- S100A10 (S100 calcium binding protein A10)
- ARPC1B (actin related protein 2/3 complex subunit 1B)
- RPL35A (ribosomal protein L35a)
- POTEF (POTE ankyrin domain family member F)
- IGFBP3 (insulin like growth factor binding protein 3)
- ERO1A (endoplasmic reticulum oxidoreductase 1 alpha)
- ARPC1A (actin related protein 2/3 complex subunit 1A)
- GPRC5A (G protein-coupled receptor class C group 5 member A)
- LMO7 (LIM domain 7)
- FTL (ferritin light chain)
- RPS6 (ribosomal protein S6)
- HMGA1 (high mobility group AT-hook 1)
- TMSB10 (thymosin beta 10)
- ACTG1 (actin gamma 1)
- YWHAZ (tyrosine 3-monooxygenase/tryptophan 5-monooxygenase activation protein zeta)
- TPT1 (tumor protein, translationally-controlled 1)
- F3 (coagulation factor III, tissue factor)
- MUC17 (mucin 17, cell surface associated)
- RPL34 (ribosomal protein L34)
- RPLP1 (ribosomal protein lateral stalk subunit P1)
- PRSS3 (serine protease 3)
- RIOK3 (RIO kinase 3)
- B2M (beta-2-microglobulin)
- EIF1 (eukaryotic translation initiation factor 1)
- EGR1 (early growth response 1)
- RPS8 (ribosomal protein S8)
- EGFR (epidermal growth factor receptor)
- CEACAM6 (CEA cell adhesion molecule 6)
- RPL11 (ribosomal protein L11)
- SQSTM1 (sequestosome 1)
- B4GALT5 (beta-1,4-galactosyltransferase 5)
- RPL31 (ribosomal protein L31)
- SMURF1 (SMAD specific E3 ubiquitin protein ligase 1)
- EPS8 (EGFR pathway substrate 8, signaling adaptor)
- VIM (vimentin)
- RPL8 (ribosomal protein L8)
- RPS25 (ribosomal protein S25)
- KRT18 (keratin 18)
- RPL12 (ribosomal protein L12)
- ADAM9 (ADAM metallopeptidase domain 9)
- S100A11 (S100 calcium binding protein A11)
- RPS21 (ribosomal protein S21)
- RPL23 (ribosomal protein L23)
- RPS27 (ribosomal protein S27)
- KRT19 (keratin 19)
- PABPC1 (poly(A) binding protein cytoplasmic 1)
- RPS13 (ribosomal protein S13)
- CD2AP (CD2 associated protein)
- CEACAM5 (CEA cell adhesion molecule 5)
- RPLP2 (ribosomal protein lateral stalk subunit P2)
- RPS16 (ribosomal protein S16)
- DHRS9 (dehydrogenase/reductase 9)
- GNAS (GNAS complex locus)
- SKAP2 (src kinase associated phosphoprotein 2)
- RPS19 (ribosomal protein S19)
- VCAN (versican)
- RPS23 (ribosomal protein S23)
- ITGA6 (integrin subunit alpha 6)
- PTPRR (protein tyrosine phosphatase receptor type R)
- NPSR1 (neuropeptide S receptor 1)
- RPL19 (ribosomal protein L19)
- LDHA (lactate dehydrogenase A)
- VCL (vinculin)
- S100A4 (S100 calcium binding protein A4)
- TAX1BP1 (Tax1 binding protein 1)
- KTN1 (kinectin 1)
- HSP90AA1 (heat shock protein 90 alpha family class A member 1)
- RPS29 (ribosomal protein S29)
- DSTN (destrin, actin depolymerizing factor)
- PLEC (plectin)
- DSG2 (desmoglein 2)
- RPL36 (ribosomal protein L36)
- JUP (junction plakoglobin)
- PPDPF (pancreatic progenitor cell differentiation and proliferation factor)
- PLAUR (plasminogen activator, urokinase receptor)
- RPL28 (ribosomal protein L28)
- RPS20 (ribosomal protein S20)
- RPS14 (ribosomal protein S14)
- SLC20A1 (solute carrier family 20 member 1)
- VEZT (vezatin, adherens junctions transmembrane protein)
- CD55 (CD55 molecule (Cromer blood group))
- LAMA4 (laminin subunit alpha 4)
- WASF2 (WASP family member 2)
- S100A6 (S100 calcium binding protein A6)
- FOSL1 (FOS like 1, AP-1 transcription factor subunit)
- RPS2 (ribosomal protein S2)
- SH3BGRL3 (SH3 domain binding glutamate rich protein like 3)
- TJP2 (tight junction protein 2)
- ITGB4 (integrin subunit beta 4)
- SERPINB1 (serpin family B member 1)
- PFN1 (profilin 1)
- SLMAP (sarcolemma associated protein)
- FNDC3B (fibronectin type III domain containing 3B)
- RPL37 (ribosomal protein L37)
- RPL36A (ribosomal protein L36a)
